Organism: Homo sapiens
Source: Enrichr library LINCS L1000 Chem Pert
Set type: genes differentially expressed after treatment with a drug or compound
Resource: https://clue.io/

Up-regulated or higher (156):
AASS, ABCA4, ACSF2, ACTB, ADCYAP1, ADGRE5, ADH5, AK2, AKR1C2, AKT1, ALDH1A3, ALDH4A1, ALOX5AP, AOX1, APEH, APMAP, APOE, APPBP2, ARHGAP19, ARHGAP22, ARHGDIA, ARHGEF6, ARID4B, ASCL1, ATAD2,
ATN1, ATP5MJ, ATP6V0A1, ATXN2L, BNIP3, BTD, CALU, CAPN10, CAPRIN1, CARD10, CCDC144A, CCL17, CCNA2, CDC14A, CDC14B, CDKN2D, CEP68, CFH, CLU, CNOT6, CNPPD1, COCH, COPS7B, COPS8, CRIPT,
CRKL, CRY2, CRYGA, CRYGB, CRYGC, CUL9, CYP2E1, DBH, DBP, DCTD, DDX31, DKFZP434A062, DLGAP1, DNAJC6, DPM2, DPT, DTX2, EAF2, EDEM3, ENSA, ERLIN1, ETV2, FBXL12, FBXO24, FOXG1,
GALR2, GFAP, GRM5, GUCY1B1, GYG2, H2BC8, HIC2, HLA-DRA, HTR3A, HTR5A, HUS1, IDH3A, IFT122, IGF1R, IGF2R, ITCH, ITGA2B, ITGB3, KAT8, KATNA1, KCNA3, KDM6A, KIRREL1, KRT31, L1CAM,
LAMP2, LDHA, LDLRAP1, LIG3, LIMCH1, LIMK2, LMO4, LOX, MIA2, NOP14-AS1, NOX4, NPBWR2, NPHS1, NPHS2, NPTN, NR2F6, NRXN2, OGFOD1, P2RY14, P2RY2, PECR, PLS1, PMM2, PMP22, PNLIPRP2,
PNP, PPFIBP2, PPP6R1, PRKCI, PRPF18, PRR14, PSG1, PTGDR, PTK2B, PTN, RAB14, RADX, RARB, RBCK1, REEP4, SLCO5A1, SNHG20, ST3GAL6, TALDO1, TANC2, TBC1D1, TCF20, TESK1, TG, TM9SF2,
TMEM230, UBQLN2, UGT8, ULK2, ZC3H7B, ZNF821

Down-regulated or lower (80):
AASDHPPT, ABHD17A, ADAM3A, ADAM5, ADCY1, ADGRB1, ADI1, ALDH6A1, ALDOC, ANKHD1, ANXA2, APC2, ARAP2, ARHGAP15, ARIH2, ASMT, ASPN, ATP2A3, ATP6V1D, B3GALT1, BAHD1, BECN1, BGN, BMS1, BTC,
C2CD2, C6orf62, CABIN1, CACNG2, CAMLG, CAPZB, CCHCR1, CCL5, CD3G, CD4, CEP135, CHD3, CHI3L1, CLEC4M, CXCL2, CYP1A1, DAXX, DDX19A, DEGS1, DSP, DUSP3, DYNLL1, EEF1D, EFCAB14, EHMT1,
ELF5, ELK4, ESS2, FBRS, FBXO11, FBXW7, FGFR2, FKBP4, GFI1B, GFRA4, GNPDA1, GPRC5B, IFNA2, JMJD6, LAGE3, LINC01558, ME2, MNAT1, MYL9, OGFOD3, PLOD3, RFX5, RPS6, SATB1, SHB,
STAT5B, TMCO1, TMEM258, USP14, WDR83OS

Gene set: CPC014 MCF7 24H-s1122-10.0
